# CRCGN013_HEPG2_24H:H18

Organism: Homo sapiens
Source: Harmonizome dataset Carcinogenome Chemical Perturbation Carcinogenicity Signatures
Set type: small molecule perturbation
Association: gene-small molecule perturbation associations by differential expression of gene following small molecule perturbation
Measurement: gene expression by L1000 assay

nifedipine 1.25 um perturbation at 24 h in HEPG2 (Carcinogenome)

Increased expression (42):
GNAI1, LAGE3, CBR3, INPP4B, MLLT11, BACE2, CCL2, IDE, KCNK1, GATA3, P4HTM, TIAM1, PRKCH, MAMLD1, PLSCR1, SV2A, CDPF1, RPL39L, IGHMBP2, CYCS, GLB1, STXBP2, LYN, NFATC4, CHN1,
MELK, CRTAP, ADAT1, TESC, VPS28, GCH1, MAN2B2, GRWD1, HYOU1, LPAR2, CEBPD, TBC1D10C, ASL, CCDC6, LOC124900388, GABRB1, LYRM1

Decreased expression (28):
- ST6GALNAC2 (ST6 N-acetylgalactosaminide alpha-2,6-sialyltransferase 2)
- ZNF586 (zinc finger protein 586)
- TSPAN4 (tetraspanin 4)
- TUBB6 (tubulin beta 6 class V)
- SLC35F2 (solute carrier family 35 member F2)
- DHRS7 (dehydrogenase/reductase 7)
- ZDHHC6 (zDHHC palmitoyltransferase 6)
- HERPUD1 (homocysteine inducible ER protein with ubiquitin like domain 1)
- TCTN1 (tectonic family member 1)
- CDC20 (cell division cycle 20)
- NVL (nuclear VCP like)
- KDM3A (lysine demethylase 3A)
- IARS2 (isoleucyl-tRNA synthetase 2, mitochondrial)
- LDHD (lactate dehydrogenase D)
- EGF (epidermal growth factor)
- CAB39 (calcium binding protein 39)
- MRPS16 (mitochondrial ribosomal protein S16)
- ZNF134 (zinc finger protein 134)
- OXA1L (OXA1L mitochondrial inner membrane insertase)
- NRIP1 (nuclear receptor interacting protein 1)
- EPHX2 (epoxide hydrolase 2)
- PKIG (cAMP-dependent protein kinase inhibitor gamma)
- RIC8B (RIC8 guanine nucleotide exchange factor B)
- SPAG4 (sperm associated antigen 4)
- FRS2 (fibroblast growth factor receptor substrate 2)
- ZNF304 (zinc finger protein 304)
- ABHD10 (abhydrolase domain containing 10, depalmitoylase)
- COMMD3 (COMM domain containing 3)
